KISS1R knockdown 96h HT29
Homo sapiens, Enrichr library L1000 Kinase and GPCR Perturbations

Set type: genes differentially expressed after knockdown, knockout, mutation or overexpression of the named gene
Resource: https://clue.io/

Up-regulated or higher (300):
A4GNT, ABCA4, ABCC9, ACKR5, ACSBG2, ADAM3A, ADCY6, ADGRL1, ADGRL3, ADRA1A, AK2, AKAP3, ALDH1L1, ALPI, ANKFY1, ANKRD36BP2, ARHGDIG, ARL14, ASH1L, ATG14, BEAN1, BET1L, BICDL1, BIRC3, BNIP1,
BRAF, BTRC, C1orf35, C2orf72, CA8, CAPN11, CASP10, CASP2, CBARP, CCDC81, CCDC86, CCHCR1, CDK5RAP2, CDY1, CEP290, CHRNB3, CIB2, CLEC4E, CNOT6, CNTN5, CNTNAP3B, COL6A2, COX10, CRYGB, CSNK1D,
CTAGE1, DAPK2, DDIT4, DESI2, DIAPH2-AS1, DIAPH3, DLL3, DNAH2, DOC2A, DOCK3, EBAG9, EBI3, ECSIT, EFNA4, EIF2D, ERC1, ERCC1, ETV7, FAM120A, FAM162A, FAM193A, FAM204A, FBXO22, FBXO24, FBXO4,
FBXO46, FERRY3, FGF7, FLJ11292, FLJ13224, FLJ21369, FNTA, FOSL2, FRAS1, FRK, GALNT1, GALR2, GDAP1L1, GDPD2, GFM1, GIMAP4, GM2A, GNG7, GOLGA6A, GON4L, GP5, GP6, GPR15, GPR157, GRM6,
GRTP1, GSTCD, GSTM4, H2AC16, H2AC17, H2AC6, H2BC11, H3C2, H3C6, H3C7, HCLS1, HECW1, HOXC11, HRH4, HTN1, HUWE1, IFNA16, IFNA21, IKBKB, IL12B, IL5, IQSEC3, ITCH, ITIH4, JAK2,
JAK3, KCNMB4, KCNV2, KHNYN, KIF13A, KIF24, KIR3DX1, KLF17P1, KLHL12, KLHL4, KNL1, LAMA1, LARP1, LCOR, LINC00837, LPCAT3, MAGEA11, MAP3K7, MAST2, MCF2, MCF2L2, MECOM, MED25, MED28, MED7,
MEN1, MROH9, MRPL18, MS4A5, MTMR10, MUC7, MYCNOS, MYOZ3, NACA2, NDST1, NDUFAF4, NDUFB6, NF1, NFKB2, NIN, NKIRAS2, NOP16, NOS2, NPFF, NPRL2, NRXN2, NUP133, OGDH, OGFOD3, OR12D3,
OR3A3, OR7A17, OR7C1, OR7E19P, OSBP, PAFAH1B1, PAFAH2, PDAP1, PDPK1, PFKFB4, PI4KB, POLR2J, POLR3B, POPDC2, POU4F2, PPIP5K1, PPP1R26, PPP1R3A, PPP4C, PRDM13, PRKAA2, PRKAG2, PRKAR2B, PRO2012, PRPS1L1,
PRY, PSAP, PTGDR, PTPRJ, RBFA, RBM34, RFPL3, RGSL1, RIF1, RNF122, RPL13, RPL18, RPS2P45, RPS3, RPS6KA5, RTEL1, RUNX2, RUSF1, SAA3P, SCAMP1, SCN9A, SEPHS2, SFT2D2, SGK2, SIX5,
SLC25A28, SLC25A30, SLC25A4, SLC28A2, SMCHD1, SMG1, SMIM2, SNRPD2, SNTB2, SP3, SPCS3, SRGAP3, SSTR4, SSX1, ST8SIA3, STAM2, STK4, STYK1, SYT12, TAS2R14, TAS2R16, TDRD1, TECTA, TEX13A, TF,
TGFBR1, THSD4, TMEM186, TMEM63A, TNFRSF9, TNP2, TPD52L1, TPK1, TRAPPC6A, TRIM31, TSBP1, TTBK2, TTPA, TUBB7P, TXLNG, TYW2, UBA6, UBAC1, UBE2W, UBQLN3, ULK4, UNC5C, USP22, USP29, UTRN,
VARS1, VCPIP1, VPS37A, WTAP, YIF1B, YIPF6, ZBP1, ZKSCAN5, ZNF154, ZNF155, ZNF180, ZNF224, ZNF225, ZNF254, ZNF287, ZNF345, ZNF362, ZNF480, ZNF518A, ZNF667, ZNF675, ZNF695, ZNF701, ZNF814, ZPBP

Down-regulated or lower (300):
DTX2, PPFIA2, ODF1, LEFTY2, P2RY2, DUX1, HOXA3, DCX, ATP2C1, KANSL3, CHST8, NHLH2, TP53, ERC2, MYO10, GJC2, H1-6, CYTH3, FRS3, RPL19, DMP1, AIMP2, NAA50, TMEM187, ZNF234,
TOM1L1, SPN, TARDBP, PIK3IP1, NOP56, DNMT3L, SNU13, ZBTB7A, C1orf50, SUN1, INTS14, SUZ12, ZBTB5, SMG6, TRAF3IP2, PLSCR3, TMOD2, MAFB, RFPL1, COL7A1, HNF4A, EPHA3, LOC100131510, ITPR1, AK1,
SIRT5, CNTRL, PPP4R4, FJX1, TP53AIP1, JPT2, NDFIP1, IFNA6, DRD2, CASR, GFRA2, KIF1C, DIO1, ZNF3, KCNC3, CTNNBL1, CACNG4, THOC1, CCDC85B, CYRIA, COG2, ZMAT5, LHB, CLCN4, SEMA3F,
LSS, TADA3, SULT1E1, GAS2, SLC11A2, DSC3, IDH3G, IFT52, PURG, RWDD2B, MAB21L4, CNTFR, P2RY1, HIVEP3, OSM, IFNA2, TRPC5, GNG12, MADD, CDC37L1, RECQL4, LOC100129250, PPRC1, HNF1B, TIA1,
SHH, ZNF614, CACNA1G, REEP5, CRYBB2P1, BRF1, SOCS6, FOLH1, TMEM14A, MGMT, WSB2, SLC19A1, POU3F2, H2BC15, DZANK1, CACNB4, TFAP4, PTPN9, MICA, PCDHGA9, HAAO, EEF1A1, MRTFA, KLF12, DLGAP2,
APOBEC3F, MMRN1, ARHGAP10, NRTN, BMP4, SCAMP4, CA5A, CDH4, PDE11A, RCAN3, LGALS14, H2BC14, LRRC20, INHBB, SCAF11, CCDC121, FXYD7, LMX1B, NRP1, ACTG1, TEX12, SLURP1, CADM4, MADCAM1, CNGB3,
MBL1P, GMEB1, ARMC7, FOXL1, OPHN1, BMP8A, NAA80, UBL4A, PCYT1A, NSDHL, AQP6, MPHOSPH8, STMN1, HELZ, HNRNPA3, MCM7, FNDC8, LOC100130741, KRTAP5-8, KCNN2, INTS12, H3-4, PPP2R2D, LOC257152, VPS8,
POU2F2, SLC22A14, ZSWIM1, ABCC3, SLC5A12, ABCG4, UTF1, TLL2, NIPBL, GNPDA1, APC2, HTR5A, FRMD8, FLJ20712, SUMO2, RNF43, ZNF813, SSTR1, ABCB11, DUS4L, MVB12B, GLP1R, MPI, RBM4B, CPSF1,
MMP9, GTPBP1, FCGRT, PFKL, INPP5J, LOC730227, DVL3, EXOSC9, AMZ2, DLX6, GGA2, NECTIN1, FSHR, ANKRD13C-DT, NPHP1, PCNT, KIFC3, MYD88, ESD, CEACAM4, RITA1, GYS2, LBH, KMT2D, TEX13B,
TRMT44, ABCC10, CCDC106, MRPS16, FOLH1B, HTR3A, APBB1IP, CEBPB, PYGO1, CLUL1, VWA7, SCN7A, NLGN3, RPS6, TSSK1B, LYL1, PIP4K2A, IRAK3, TCEAL4, AAMDC, CCDC68, PRDM16, ARHGAP45, THAP12, FKRP,
LHPP, KLHL36, ANKS1B, THEM6, LOC100506571, COL13A1, NR1I2, FASLG, METTL16, COBLL1, CRYGD, SLC30A10, BCCIP, RGR, PBOV1, SEPTIN7, CSPG5, MXD3, RPS18, RPL7A, CNN2, FAM174C, DBF4, RPS12, KIDINS220,
ZNF324B, BFSP1, SLC25A42, TAF4, PF4, TLX2, IQCH, NKAIN1, NUP160, SREK1, MTHFR, DYNC1LI2, PCDHA3, NIPAL3, HUS1, LRRC49, PBX2, CDK5RAP1, ZNF669, PIP4K2B, CCDC40, MYCN, CLBA1, CDKL5, PIGO
